Organism: Rattus norvegicus
Source: Enrichr library TG GATES 2020
Set type: genes differentially expressed in rat or human cells and tissues after a compound
Resource: https://toxico.nibiohn.go.jp/english/

Genes (191):
Abcg8, Acer2, Acot4, Acp3, Acp5, Agpat2, Akr1b7, Akr1c1, Alas2, Aldh1b1, ALDR5, Alox15, Apoa4, Apob, Arhgap26, Arrdc3, Asns, Atp6ap1l, Bub1, C1h6orf120, C5h1orf50, C8h11orf65, Ca8, CBM2, Ccna2,
Ccnd1, Cdca3, Chek1, Cited2, Clec4a3, Clic2, Cry2, Csf1r, Ctss, Cxcl1, Cyb5b, Cyp2j4, Cyp2t1, Cyp3a9, Cyp4a1, Cyp4f17, Dcn, Ddx39a, Ddx60, Decr1, Dpp4, Dpy19l3, Dynlt3, Eaf1, Ect2,
Efna1, Ehhadh, Lbp, Eif4ebp3, Erp44, Esrrg, Fgl1, Fitm2, G6pc2, Gldc, Gng10, Golm1, Gpcpd1, Gpd2, Gria3, Hacl1, Hamp, Hemgn, Hhex, Hmmr, Hnrnpa3, Hsdl2, Id2, Idi1, Ifi44l, Ifit3,
Ifnar2, Igfals, Igfbp3, Il6r, Ipo11, Irf7, Isg15, Jam2, Junb, Klf4, Klhdc1, Kng2, Lcn2, Letm1, Lmna, Lmnb1, LOC100911506, LOC102546992, LOC102550606, LOC501038, Lox, Lrp3, Lrrfip1, Mcf2l, Mfap3,
Mgll, Mki67, Mmd2, Mmp15, Mpeg1, Mpzl2, Mt2, Mturn, Mx1, Nedd9, Cbfb, Nif3l1, Nox4, Nr0b2, Nr1d1, Nupr1, Onecut2, Orm1, Paqr9, Pbk, Pcdh18, Pclaf, Pcolce, Per2, Pf4,
Pgk1, Phlda3, Pla2g2a, Plin2, Plin3, Polr3g, Ppm1k, Ppp2r2a, Prelid2, Prlr, Ptgis, Pxdn, Rcan2, Retreg1, Retsat, Rgs16, Rgs3, Rgs5, Rhd, Rmdn2, Rsad2, Rsrp1, S100a8, S100a9, Sdc1,
Sds, Sec14l2, Serpina7, Shank2, Shb, Slc13a4, Slc16a6, Slc27a5, Slc34a2, Slc39a4, Slc4a1, Sorl1, Spc24, Spink1, Srd5a1, Srsf1, Stac3, Stat3, Steap3, Tent2, Tet3, Tfrc, Thrsp, Tmed3, Tmem135,
Tmem164, Tmem176a, Top2a, Tppp, Trim47, Trpm4, Tsc22d1, Tubb2a, Tubb4a, Tubb4b, Ube2c, Vnn1, Wfdc21, Xpnpep2, Zfp212

Gene set: 7d IBU
